# CPC008 PC3 24H-ncgc00242341-01-10.0

Organism: Homo sapiens
Source: Enrichr library LINCS L1000 Chem Pert
Set type: genes differentially expressed after treatment with a drug or compound
Resource: https://clue.io/

Up-regulated or higher (35):
CDHR1, DBP, GNAS, CASKIN2, ACTG1, MELK, CDC40, JMJD7, SZRD1, DNASE1L1, ANKRA2, CRX, KHSRP, CERS4, TMEM258, DSP, ARMC1, ELK4, HLTF, CHD3, VIPAS39, HEBP1, BAZ2A, ARAP2, APEH,
BGN, EBAG9, CCR9, PTK2B, DAP, ALDOB, ASB4, AURKA, HLF, C6orf62

Down-regulated or lower (30):
- TG (thyroglobulin)
- EAF2 (ELL associated factor 2)
- DSN1 (DSN1 component of MIS12 kinetochore complex)
- ATP6V0C (ATPase H+ transporting V0 subunit c)
- NAV2 (neuron navigator 2)
- HOXB8 (homeobox B8)
- RADX (RPA1 related single stranded DNA binding protein, X-linked)
- CYP2A7P1 (cytochrome P450 family 2 subfamily A member 7 pseudogene 1)
- LONRF3 (LON peptidase N-terminal domain and ring finger 3)
- BBS7 (Bardet-Biedl syndrome 7)
- CNOT6 (CCR4-NOT transcription complex subunit 6)
- KIAA0319L (KIAA0319 like)
- BEGAIN (brain enriched guanylate kinase associated)
- CCDC40 (coiled-coil domain 40 molecular ruler complex subunit)
- NUP188 (nucleoporin 188)
- MTCL1 (microtubule crosslinking factor 1)
- GFAP (glial fibrillary acidic protein)
- SYNRG (synergin gamma)
- ACOX1 (acyl-CoA oxidase 1)
- CRIPT (CXXC repeat containing interactor of PDZ3 domain)
- ECPAS (Ecm29 proteasome adaptor and scaffold)
- TM4SF1 (transmembrane 4 L six family member 1)
- ADGRE5 (adhesion G protein-coupled receptor E5)
- ASB6 (ankyrin repeat and SOCS box containing 6)
- IL22RA1 (interleukin 22 receptor subunit alpha 1)
- NRP1 (neuropilin 1)
- ASPN (asporin)
- NR4A2 (nuclear receptor subfamily 4 group A member 2)
- CLN3 (CLN3 lysosomal/endosomal transmembrane protein, battenin)
- ASPH (aspartate beta-hydroxylase)
